Gene list: chloropyramine
Species: Homo sapiens
Database: Harmonizome dataset LINCS L1000 CMAP Chemical Perturbation Consensus Signatures
Set type: small molecule perturbation
Association: gene-small molecule associations by differential expression of gene following small molecule perturbation
Measurement: gene expression by L1000 assay

Increased expression (4):
EPHB2, NR3C1, ID4, RPS27A

Decreased expression (6):
- NFKBIB (NFKB inhibitor beta)
- CLIC1 (CLIC family member 1)
- SLC25A30 (solute carrier family 25 member 30)
- CASP10 (caspase 10)
- PHACTR1 (phosphatase and actin regulator 1)
- NVL (nuclear VCP like)
